Organism: Homo sapiens
Source: ChEA3 benchmark signatures
Content: genes that go down after a single transcription factor is knocked out, knocked down or overexpressed (GEO study)

Genes (290):
ACER3, ACSL1, ACSS2, ACTR1B, ADAM17, AEN, AICDA, ALCAM, ALS2, AMDHD2, ANGEL1, ANGPTL6, ANKRA2, ANKRD37, ANKRD46, AP3M2, APOBEC3B, APOBEC3H, ARPP19, ASAH2B, ASTN2, BHLHE40, BID, BIRC3, BZW1,
C1GALT1, CAPRIN1, CBR4, CCDC25, CCDC47, CCL17, CCL5, CCR10, CCT2, CD1C, CD300A, CD38, CD48, CD83, CD86, CDK5RAP1, CDKN1B, CEBPB, CEL, CFLAR, CHMP5, CHTOP, CLCC1, CLEC2D, CLOCK,
COPB1, COPS8, CORO1C, CPAP, CREBZF, CRELD2, CRTAP, CRYBG1, CTH, CXCL10, CXCL8, CXCL9, CXCR5, DCAF16, DDIT3, DDX10, DENND4C, DGKG, DMWD, DNAJC7, DRAM1, DSTN, ECHDC3, EDRF1, EIF1,
EIF2AK3, ENO2, ENO3, ENPP2, ENTPD7, ETFRF1, ETS1, EVI5, FADD, FAHD2B, FAM8A1, FCER2, FCRLA, FDXR, FLI1, FNBP4, FSTL3, FXYD2, G3BP1, GADD45A, GDE1, GGNBP2, GMPPA, GNA13, GOLGA8B,
GPI, GPR132, HADHB, HAVCR2, HELLS, HES4, HIGD1A, HJURP, HLA-G, HNMT, HNRNPA1P10, HNRNPA1P33, HNRNPA2B1, HNRNPA3, HSD17B7, ICAM1, IFITM3, IFRD1, IGFLR1, IL15RA, IL17RB, IL18R1, IL32, IL4I1, ILDR1,
IMPDH2, INHBE, INO80D, ISL2, ITGB8, ITM2A, JADE1, JOSD1, JUND, KARS1, KAT8, KCTD21, KDM3A, KHDC4, KHNYN, KIF26B, KIF2C, KLF13, KLHL28, LAMP2, LAP3, LGMN, LINC01018, LRPAP1, LUC7L3,
MAP3K8, MATR3, MCMDC2, METTL17, MIR599, MORF4L2, MRPL32, MSRB1, MTHFD2, MUC1, MYC, MYO1B, N4BP2, NCF2, NEUROG2, NFE2L3, NFIB, NKTR, NME3, NOD2, NPIPB5, NUCLEOLIN, OAZ2, ODAD3, OSTC,
OTULIN, P4HA2, PARP14, PARP2, PCTP, PCYOX1L, PDE4B, PDE9A, PDIA3P1, PEDS1, PIEZO1, PIK3R6, PITPNB, PIWIL4, PLAAT2, PLAUR, PLXNB2, PMAIP1, POFUT2, POGLUT1, POLA2, POLR1C, PPM1A, PPP3CA, PRPF38A,
PSAT1, PSIP1, PSPC1, PTGES3, PTPN22, PUS7, PYGO2, RALY, RARRES2, RBM27, RELB, RGS16, RHOT2, RIMKLA, RNASET2, RPL14, RPL5, RRAD, S100A9, SACM1L, SCYL2, SEC61A2, SERINC1, SESN2, SFXN1,
SIMC1, SLC12A2, SLC25A3, SLC26A2, SLC26A6, SLC2A5, SLC38A10, SLC39A14, SLC6A4, SLFN11, SNF8, SNHG1, SNORA3B, SNRNP27, SNX5, SOCS2, SPAG7, SPINT2, SPP1, SQLE, ST7, STING1, SYTL3, TAF5L, TAGLN2,
TBC1D22A, TCN2, TERF2IP, TMEM11, TMEM33, TMEM45A, TNFRSF10B, TNFRSF14, TP53INP1, TRADD, TRIM69, TRUB1, TSC22D2, TSLIG3A, TSLIG3C, TTC5, TXN2, TXNRD1, UAP1, UBTD1, UFM1, USP3, VPS37B, WASH7P, WFDC2,
WNT5B, WSB2, WTAP, XCL1, XIST, YY1, ZC3H12C, ZFC3H1, ZNF143, ZNF146, ZNF558, ZNF649, ZNF691, ZNF700, ZNF841

Experiment: JUND KD HUMAN GSE50588 CREEDSID GENE 2812 DOWN
